Organism: Rattus norvegicus
Source: Enrichr library DrugMatrix
Set type: genes differentially expressed in rat or human cells and tissues after a compound
Resource: https://ntp.niehs.nih.gov/drugmatrix/

Up-regulated or higher (239):
C1qbp, Osgin1, Clp1, Rexo2, Serping1, Tyrobp, Cib1, Iars1, Dennd5a, Flna, Cyp1a2, Pmvk, Lurap1l, Dpm2, Itih3, Creld2, Sox4, Pum3, Sf3b2, Psma5, Rnf10, Mgmt, Lamp1, Rnase4, Cad,
Pttg1ip, Cd74, Tubb4b, Gss, Stat3, Tle5, Atosb, Nap1l4, Fam98a, Upb1, Tmem147, Nit1, Sfpq, Ube2g2, Bckdhb, Tmod3, Srsf11, Cops6, Cdipt, Abcf2, Pitpnb, Tmem50a, Uba2, Puf60, Cxcl1,
Dot1l, Mterf4, Ddi2, Ptpn11, Dis3l, Ppa1, Gusb, Wsb2, Rpl21, Alad, Irak1, Rps3a, Ip6k1, Vps11, Hnrnpk, Dynlt3, Uso1, Psme1, Cyp2c22, Ccl6, Dnttip2, RGD1564906, Siae, Wdr83os, Prr13,
Urah, Urod, Hprt1, Psmb7, Rpl32, Tcp1, Gstt3, Rbbp7, Tmem150a, Psme4, Eef2, Akr7a3, Palm2akap2, Thap3, Isyna1, Herpud1, Tmed9, Sod2, Swi5, Fbl, Hspa5, Cnn3, Sdcbp, Manf, Tm9sf1,
Vdac2, Trex1, Fetub, Ppp2cb, Dpagt1, Ywhah, Atp5f1c, RGD1565157, Psme2, Glul, Rps15, Tmem134, Cd2ap, Wbp1l, Lyar, Fbxw5, Stmn1, Adam15, Fcf1, Acaa2, Adprs, Sdhb, Babam1, Eif3g, Acy1,
Minpp1, Rnps1, Eef1b2, Skap2, A2m, Mrps30, Agrn, Pnpla2, Wbp2, Pdia3, Ephx2, Ctsl, Ddx27, Sdf2l1, Rps8, Churc1, Nsmce1, Polr2i, Clcc1, Prph, Gars1, Tspan3, Comtd1, Sertad1, Prps1,
Lgals3, Tpt1, Ndufb8, Ran, Ubl3, Lsm5, Cr1l, Psmd13, Tsku, Gc, Larp7, Psmd2, Atad3a, Phb2, Glyatl2, Spp2, Arl2bp, Trim27, Nsun2, Rtcb, Tes, Abcf1, Ap2m1, Tspan31, Aldh3a2,
Bud23, Rraga, Psmc4, Akr1a1, Mrpl28, Cnot10, Mgat4b, Nek9, Ifrd1, Gpnmb, Tagln2, Zdhhc16, Pah, Chmp5, Cdh1, Zfp219, Nop58, Hnrnpm, Ccdc86, Tbce, Grn, Fkbp11, Use1, Psmd11, Cavin3,
Stt3b, Actl6a, Acadl, Eif5, Ybx3, Cisd1, Nufip1, Ndufb11, Cd276, Lypla2, Psmb3, Csde1, Cops4, Mbd3, Ints14, Srrm2, Skic8, Rbp1, Plcg1, Zfp36l1, Hspa8, Gnb1, Gda, Psma2, Acta1,
Tmem256, Vdac3, Prelid1, Atp5f1a, Serbp1, Rps20, Hspbp1, Psmc2, Eif2s1, Plat, Pgam1, Adsl, Slc39a4, Serpina3c

Down-regulated or lower (361):
Abcc2, Abhd17c, Abi1, Acadm, Acads, Acsl1, Acta2, Adi1, Adm, Adora3, Adtrp, Agt, Ak3, Akr1c14, Akr1d1, Alb, Alg5, Ankrd13c, Anp32a, Anxa5, Apcs, Apoa1, Apoa2, Apoa5, Apoc1,
Apoe, Araf, Arf4, Arf5, Armc10, Arpc1b, Asgr1, Atad1, Atp1b3, Atp5f1d, Atp5mc2, Atp5mc3, Atp5pb, Baat, Babam2, Bcap31, Bcas2, Bri3, Bsg, Btf3, Bzw1, C13h1orf115, C17h6orf62-ps1, C1s, C4bpa,
C4bpb, C5h1orf174, Ca3, Cacybp, Canx, Casp7, Cav1, Ccni, Cd14, Cd1d1, Cd63, Cdc50a, Cdo1, Cdv3l1, Cept1, Ces1c, Cfi, Cfl1, Cidea, Cideb, Cldn3, Clu, Cmpk1, Cnih4, Coa5,
Col18a1, Comt, Copg1, Cops9, Cox5a, Cp, Cpb2, Creg1, Crem, Crot, Csrp1, Cstb, Cth, Ctsc, Ctsd, Cuta, Cxxc5, Cyp3a23-3a1, Ddx39a, Dgat2, Dnase2b, Dram2, Dstn, Dus1l, Dynll1,
Dynll2, Ebpl, Echdc2, Echs1, Eci3, Eef1g, Egln1, Egln3, Lbp, Ei24, Eif3a, Emc3, Enpp3, Ephx1, Ethe1, F10, Fads1, Fam162a, Farsb, Fgb, Fkbp1a, Fnbp4, Fndc3b, Fth1, G0s2,
Gabarap, Gbe1, Gclc, Gclm, Gdi2, Ghdc, Gjb1, Gldc, Glod5, Gnai1, Gnai3, Gnpnat1, Gsr, Gsta2, Gstm1, Gstp1, Hacd2, Hadh, Havcr1, Hikeshi, Hmga2, Hmox1, Hnrnpa1, Hnrnpf, Hp,
Hrg, Hsd17b2, Hsd17b6, HSD3B, Hspb8, Hspe1, Ibsp, Il1rap, Insig2, Itgb1, Ivns1abp, Kcna2, Pnp, Kmt5c, Lamp2, Lcat, Lcn2, Ldha, Ldhal1, Litaf, LOC100910973, LOC120101643, LOC685548, Lrrc42, Lsr,
Ltap1, Mal2, Metap1, Mgat1, Mgat3, Micos10, Mif, Mpc1, Mrpl18, Mrpl9, Mrps23, Mrps5, Msmo1, Msrb1, Mst1, Mtpn, Ndfip1, Ndrg1, Ndufa3, Ndufa5, Ndufb5, Nedd4, Nedd8, Nifk, Ninj1,
Nipsnap3a, Nlgn2, Nme1, Npc2, Npm1, Nqo1, Nr0b2, Nsdhl, Orm1, Oser1, Ostf1, Oxa1l, P4hb, Pabir1, Paics, Papolb, Papss2, Pawr, Pdcd6ip, Pdia4, Pdk1, Pecr, Perp, Pfdn5, Pgap6,
Pgk1, Pgm1, Pgrmc1, Pgrmc2, Pigr, Plaa, Plekhb2, Plg, Plin3, Plpp2, Pnrc1, Pole4, Pon1, Popdc2, Ppm1b, Ppp1cc, Ppp2r1b, Prdx1, Prdx2, Prxl2c, Psma1, Psma6, Psmb2, Psmb9, Pten,
Ptgr1, Ptpn21, Rab11b, Rab5if, Rack1, Rarres2, Rbis, Rbm10, Rbm3, Rbpms2, RGD1561181, Rhoa, Rnasek, Rnf5, Rnh1, Rpl10, Rpl23, Rpl29, Rpl39, Rpl6, Rps10, Rps11, Rps19, Rps5, Rps6,
Rpsa, Rras, Rrp7a, S100a16, Sc5d, Sccpdh, Sec11a, Sec22b, Selenbp1, Selenof, Selenop, Selenow, Serpina10, Serpina3m, Serpina3n, Sert1, Sft2d2, Shmt2, Sigmar1, Slc16a1, Slc16a3, Slc25a3, Slc2a2, Slc2a9, Slc31a1,
Slc3a2, Slc40a1, Slc48a1, Smad5, Smpd1, Sms, Snrpel1, Sod1, Sorbs2, Sptbn1, Srd5a1, Srp72, Ssr2, Stap2, Stradb, Stx4, Suclg1, Tacr1, Tagln, Taldo1, Tars1, Tceal8, Tceal9, Tent2, Thada,
Timcc, Timm23, Tm4sf4, Tmbim6, Tmed2, Tmem128, Tmem14c, Tmem176a, Tmem205, Tmem222, Tmem9b, Tmt1a, Tpm4, Trir, Tuba1b, Txn1, Txndc12, Ube2g1, Ugp2, UGT1A6, Ugt2b15, Usp18, Uxt, Vapb, Vegfa,
Vmp1, Vps25, Vps29, Vps51, Vtn, Wdr36, Wfdc2, Ybx1, Yipf4, Yme1l1, Ythdf3

Set: D-Galactosamine-470 uM in DMSO-Rat-Primary rat hepatocytes-1d
